# CRCGN017_MCF10A.TP53.M_24H:I23

Organism: Homo sapiens
Source: Harmonizome dataset Carcinogenome Chemical Perturbation Carcinogenicity Signatures
Set type: small molecule perturbation
Association: gene-small molecule perturbation associations by differential expression of gene following small molecule perturbation
Measurement: gene expression by L1000 assay

methyleugenol 33.99 um perturbation at 24 h in MCF10A.TP53.M (Carcinogenome)

Increased expression (5):
KCTD5, CASP2, MTA2, PACSIN3, EVL

Decreased expression (4):
STXBP2, PPP2R5E, CANT1, CTNND1
